K562 TRIAMCINOLONE ACETONIDE 10UM 24H
Homo sapiens, Enrichr library Sciplex Drug Perturbation Signatures 2025

Set type: genes differentially expressed after treatment with a drug or compound
Resource: https://jaspar.elixir.no/

Up-regulated or higher (497):
ABCA3, ABCC3, ABCC4, ABCC5, ABCF2, ABO, ABTB2, ACOT7, ACVR1, ACYP2, ADGRE2, ADGRL1, AFF1, AFG1L, AGAP3, AHCYL1, AK4, AKAP10, AKAP12, ALAS1, ALOX5, ANAPC1, ANAPC10, ANAPC16, ANGPTL4,
ANKRD17, ANP32A, AP2A1, AREG, ARHGAP18, ARL13B, ARL5A, ARL8B, ASAH1, ASAP2, ASCC3, ATAD2, ATAD3A, ATF7IP2, ATG9A, ATM, ATP11B, ATP1A4, ATP2A2, ATP6V0E1, ATP9B, ATXN7L1, B3GALNT2, BABAM2, BAZ1B,
BBX, BCAT1, BDP1, BFAR, BMP1, BMS1, BRIP1, BRWD3, C2CD2, CAB39, CALN1, CALR, CAPN7, CAPZA2, CARNMT1, CCDC12, CCDC6, CCND3, CCT4, CD55, CDC42BPA, CDC45, CDKAL1, CEP85L, CERT1,
CFH, CHCHD3, CHPT1, CLIC2, CMC4, CMSS1, CNKSR3, CNNM2, CNOT4, CNST, COA1, COPB1, CPAP, CRADD, CREG1, CSGALNACT1, CSPP1, CSTPP1, CTBP2, CTSB, CTSC, CUL4B, CYB5R4, CYRIB, DCAF10,
DCAF7, DCTN4, DDX50, DENND1A, DENND4A, DENND4C, DGCR2, DHX30, DIP2B, DLGAP3, DNAJC6, DNM2, DOCK8, DYNC2I1, DYRK1A, E2F7, ECHDC1, ECI1, EGLN3, EIF3D, ELOA, ELOVL6, ELP4, EMSY, ENOSF1,
EPAS1, EPB41, EPS15, ERBIN, ERC1, ESYT2, ETFA, EXOC4, EXOC6, EYA3, EZH1, EZR, F8, FAF1, FAM117A, FAM13A, FAM184A, FBH1, FBXL13, FBXL20, FDXR, FKBP5, FLOT1, FLT1, FNBP4,
FOSL1, FOXK1, FTO, FUS, GAB2, GAR1, GATA1, GATAD2A, GATAD2B, GCN1, GLO1, GMCL1, GMDS, GNAQ, GNB1, GNGT1, GNL2, GOLIM4, GPAT3, GPBP1L1, GPHRA, GRIN2D, GRK3, GTF2I, GTF2IRD1,
GYS1, H2AZ1, H4C8, HBG1, HDAC1, HDAC4, HECW2, HEPH, HERC1, HINT1, HIP1, HIPK2, HIRA, HMBOX1, HNRNPA2B1, HNRNPD, HNRNPF, HS2ST1, HSP90AB1, HSPA4, IGF2BP3, IGF2R, IKZF1, IL1R1, ILF3,
IMMP2L, IMMT, INO80, ITGA5, JARID2, KCNK1, KIAA0319L, KIF13A, KIF5B, KLF13, KLF9, KLHDC4, LAPTM4B, LCLAT1, LDAH, LDHB, LIMD1, LMAN1, LMBR1, LMNA, LONP1, LRBA, LRIG2, LRPPRC, LYN,
LYRM4, MACO1, MACROH2A1, MAML2, MAP2K5, MAP4K3, MAPK1, MARCHF7, MAU2, MBD5, MBOAT1, MDN1, MECP2, MFSD12, MGA, MICAL3, MICALL2, MIPOL1, MLLT10, MNAT1, MORC3, MRPL20, MRPS35, MSI2, MTERF1,
MYLIP, MYO1D, MYO1F, MYO3B, NALF1, NARS2, NAT10, NBAS, NCAM2, NCK2, NCKAP1, NCOR2, NEBL, NF1, NFATC2, NFE2L3, NIPBL, NLK, NLRP1, NOL10, NOL11, NR6A1, NRDC, NSD2, NSMCE2,
NSUN6, NUP54, NVL, OCIAD1, OGA, OGFOD1, OSBPL9, PAICS, PARN, PARP1, PAXBP1, PAXIP1, PCCA, PCDH9, PCED1B, PCGF6, PCM1, PCNT, PCNX4, PCSK6, PDE4D, PDE7A, PDSS1, PDSS2, PER1,
PHF14, PHF21A, PHKB, PHTF2, PIK3CB, PIK3R1, PLEKHA2, PMS1, POLR1A, POLR1B, POLR1D, POM121, PON2, PPFIA1, PRDX5, PRIM2, PRKCA, PRNP, PRR14L, PRRC2B, PTDSS1, PTGES3, PTH2R, PTK2B, PTMA,
PUM1, R3HDM2, RAI14, RAP1A, RAPGEF1, RAPGEF2, RASA2, RBL1, RCL1, RCSD1, RESF1, RFC4, RHOH, RICTOR, RNF213, RNF217, RNGTT, RPL18, RPL23A, RPL27, RPL31, RPL37, RPL7L1, RPL8, RPLP1,
RPS21, RPS6KA3, RPS6KC1, RPS9, RREB1, RRP1B, RSBN1, RSL1D1, RSRP1, RUSC2, SACK1A, SAMD4B, SAMD8, SCFD2, SCN9A, SDAD1, SEC14L1, SEC62, SELENOF, SENP6, SEPTIN9, SESN2, SFMBT2, SFXN5, SH3GLB1,
SIK2, SIMC1, SINHCAF, SLC13A3, SLC20A1, SLC25A12, SLC25A17, SLC25A2, SLC38A5, SLC39A14, SLC6A6, SLC6A8, SMAD6, SMG1, SMG7, SMURF2, SNAP23, SNRNP200, SNU13, SNX6, SNX8, SOD2, SORBS1, SORT1, SOX5,
SPATS2, SPG7, SPTB, SRPK1, SRSF11, SSBP2, SSH2, SSX2IP, ST6GAL1, STIM1, SUMO2, SUPT3H, SYNCRIP, SYNJ2, TAF1, TAF8, TALDO1, TANGO6, TAX1BP1, TBC1D14, TBCA, TBCE, TBK1, TCF7L2, TEAD1,
TEC, TENT2, TFB2M, THOC1, THOC2, THRB, TIAM2, TIMM44, TMED3, TMEM120B, TMEM161B, TMEM164, TMEM168, TMEM245, TNIK, TNIP1, TNPO2, TNRC6B, TOM1L2, TPST2, TRA2A, TRAP1, TRIM27, TRIM56, TRIR,
TSLIG1, TTF1, TTLL10, TXK, TXNIP, UBC, UBE2D2, UBE2D3, UBE2Q2, UBE3C, UBE3D, UBN2, UBR1, UNC13D, UQCC1, USP37, USP45, USP49, USP6NL, VARS1, VCL, VPS41, VPS54, VWA8, WAPL,
WASL, WDR43, XPO5, XPR1, XYLB, YEATS2, YME1L1, ZBTB20, ZC3H4, ZC3HAV1, ZCCHC7, ZDHHC14, ZMYM2, ZMYM4, ZMYND8, ZNF451, ZNF644, ZNF708, ZNHIT1, ZNRF1, ZRANB2, ZRANB3

Down-regulated or lower (499):
POLA1 EVL MEF2C FANCD2 RABGAP1L CHD9 MED13 FOXP1 SIK3 SLCO2B1 CFAP161 FLNA COMMD10 NMU CDC73 FXYD5 MICU1 CRKL DNMT1 DNAJC9 RTN3 ARHGEF12 RALY ALMS1 LUZP1
CDR2 LIMA1 TNPO3 ELF2 RPL28 NACA R3HDM1 NEMF PLEC LRIG1 MYB VAPA PDIA3 WTAP SPPL3 TAOK3 MARCHF3 SMC4 IQGAP1 CDK6 CAPZB PKM RAB1A KAZN GMPR
KPNA6 BTBD9 MYO1E SMYD3 ELL2 GIGYF2 GON4L CXXC5 PPP6R2 RNF111 AGAP1 PPARGC1B RAD21 CEP85 UGGT1 MSN TNRC6C GALM ZFC3H1 MVD SEMA3A RBM12B KIF1B GNPDA1 LARP1B
DCTN5 MAP3K2 PSMD14 SMURF1 ARID4B LRRC61 ETV6 RBMX CBFA2T2 KRT8 CLTCL1 POLK PPP2R5C ARIH1 VEPH1 KIF14 CLIP1 KMT2E AFG2A INTS6 RUFY1 ABL2 SSBP3 APLP2 MITF
MRPL16 SLC2A3 SNX29 TMBIM6 SEC22C FHIT TGFBR3 CCT6A DNMT3B SRRM1 MCPH1 AK1 PPIL2 SLC25A37 LDLR SLC25A1 ASPM BTBD2 P4HA1 DNAJC7 TRNT1 UBE4B SEMA4B SCARB1 ANTXR2
EGLN1 SREBF2 ATP6V0A1 ACTN4 FAM135A CHD4 SLC9A1 DIAPH1 MRPL48 REV3L PPM1H RERE CSNK2B HSP90AA1 UBR5 GBE1 MBTPS1 CSNK1G3 ZFAND3 MTR RAB31 MAP7 SCD KMT2C TIMP1
ACBD6 TJP1 SEPTIN6 TMEM63B TLN1 BTBD7 SQSTM1 GTF2E2 SCAF11 USP32 ECM1 DOCK11 LRP10 ATXN2 N4BP2L2 CCNY VWDE RPL4 SOX6 SLC39A11 GALNT1 P4HB RAB11FIP1 EXOC6B FOXK2
QKI PRPSAP2 NIBAN1 BTBD1 TNFRSF1B RETREG3 MZT2B ABL1 ABHD2 SS18 CNTNAP2 ACAP2 TTC28 STT3B ARHGAP24 CARD11 MAP4K4 HERC4 PIP5K1B UBR4 MBNL1 ZC3H12C RELN SRRM2 BLTP3A
AEBP2 RPS15 NFIA COX4I1 ROCK2 MBOAT2 AIG1 TRRAP HBG2 RORA HDAC7 PRKCB CA8 SMPD4 SLC10A7 CDK8 GSK3B PARD3B ANKRD10 PPP1R9B STK24 CNOT2 NDUFS6 MED13L PKP4
KIF16B CLIC4 BRCA1 ZNF124 GFOD1 CD44 SPTBN1 MKI67 NDUFS4 SLC25A42 DDI2 NSD1 FGF13 KMT2A CLASP2 PPP2R2A PRKAR2B PARD3 RNF24 VPS13A BNIP3L FLNB MAN1A2 RAB2A PGPEP1
GTF2F2 EPHB6 SDF4 ARHGEF2 YARS1 SH2B3 TCP1 CCM2 TMEM165 CAPN2 YES1 ATP2B1 HSP90B1 KIDINS220 RFX7 SPTLC2 ATP5MC2 TM9SF4 UGGT2 MYO18B KIF21A SMAD3 DMXL2 USP34 USP24
DNM1 BCAS3 MAP1B PDPK1 TRIM24 PRMT5 NUMB RHAG GIPR MAP4 ESCO1 PDE8A PLCD1 OSBPL8 CALU MINDY2 LIMS1 PTGES2 PLCL1 RYBP RASSF3 GLMN ARL15 RPL27A CYBA
ENPP3 WSB1 BRAF IGF2BP1 ARHGAP21 EZH2 NCALD H2AC6 ENOX2 TNRC18 METTL8 TBL1XR1 RDH10 MAP3K20 SEC13 COG7 SAMD4A PELI1 NUP107 SUPT6H RANBP9 LRP12 TFCP2 STON2 SCAF8
MROH1 NUCB2 GOSR1 WDR44 CR1L NFATC2IP RAB27A GAPDH MGAT5 GRAP2 FBXL5 KIF2A FAM168A PPP4R1 NCAPD3 FUCA2 MUSK VMP1 SLC7A11 DNASE2 PPP3CB RARS1 VPS35 SLC30A9 CADM2
ESRRB DPP8 EEF2 RRAS2 ASAP1 PTK2 ARFGEF1 LTBP1 HLCS MCM4 ST3GAL3 HSPA5 KRT18 SPIRE1 TANC2 SERPINB6 VPS13D AOPEP ANK1 ZNF292 ACTG1 RHOBTB3 RINT1 SOS1 LBR
AAK1 RPLP2 RHOT1 MCAM KMT5B TTC7B UBAP2L APPBP2 FBXO42 STAT5A ZZZ3 BCOR RYR1 ZFPM2 TMEM44 AFMID CDC7 SLC39A6 TMEM87A TBCD IDE HM13 CEP152 NCK1 ZNF804B
FBXO11 NFAT5 STRIP2 ITGB1 TOM1L1 ATP2B4 ZNF318 MOB1B SETD2 PDIA6 CCSER2 DNAJC1 MBNL2 TBC1D9B DHCR7 CMBL NT5C2 CENPF ASH1L GLG1 CBFA2T3 ANO10 ST8SIA6 RBM14-RBM4 SUMF1
TPR NCOA3 ODF2 HSPG2 CBL HECTD4 PRKAR2A ABCF1 PLIN3 DCHS2 BACH2 NAV1 NUSAP1 WWOX EIF3M MTHFD1L POLG2 CCT3 POLR3C CATSPERB SEL1L3 ST3GAL2 BMAL2 KCMF1 WDR26
CKAP5 SON CSDE1 UTRN NUP153 USP20 TCF12 STRBP CDK5RAP2 PTBP3 HMGA1 GFPT1 FLNC CDC14A TUT4 NMT1 GSE1 ADGRV1 ACSM3 NUFIP2 ANKRD11 SMARCA4 NUCKS1 KANSL1 NKTR
GSTCD HSPA9 VIM FDPS MTREX CTSH CHD1 ZC3H7B EXOC2 ELOF1 DYNC1H1 MCU SLC25A33 MEIS2 FAM168B CAPRIN1 CCDC124 DPM1 HCFC1 DCAF13 PRELID2 EDARADD RPL10A CEP295
